# DA-79-ZD74_10uM

Organism: Homo sapiens
Source: Harmonizome dataset NIBR DRUG-seq U2OS MoA Box Gene Expression Profiles
Set type: drug perturbation
Association: gene-drug perturbation associations by differential expression of gene following drug perturbation
Measurement: gene expression by RNA-seq

Dose=10uM, Acacetin, Melanin Inhibitors;Xanthine Oxidase Inhibitors targeting XDH (Novartis, 5280442)

Increased expression (3):
- MT1E (metallothionein 1E)
- MT1X (metallothionein 1X)
- MT2A (metallothionein 2A)

Decreased expression (2):
DHRS2, RPS11

Link: https://pubchem.ncbi.nlm.nih.gov/compound/5280442
